LJP009 A549 24H-RAF 265-0.12
Homo sapiens, Enrichr library LINCS L1000 Chem Pert

Set type: genes differentially expressed after treatment with a drug or compound
Resource: https://clue.io/

Up-regulated or higher (13):
- PHGDH (phosphoglycerate dehydrogenase)
- ASNS (asparagine synthetase (glutamine-hydrolyzing))
- GARS1 (glycyl-tRNA synthetase 1)
- YARS1 (tyrosyl-tRNA synthetase 1)
- PDZK1IP1 (PDZK1 interacting protein 1)
- SORD (sorbitol dehydrogenase)
- IGFBP4 (insulin like growth factor binding protein 4)
- PSAT1 (phosphoserine aminotransferase 1)
- CLIC4 (CLIC family member 4)
- PCK2 (phosphoenolpyruvate carboxykinase 2, mitochondrial)
- SLC7A11 (solute carrier family 7 member 11)
- STEAP1 (STEAP family member 1)
- KLRK1 (killer cell lectin like receptor K1)

Down-regulated or lower (6):
CADM1, DMD, EFEMP1, FBN2, KCTD12, TFAP2A
